# MX2

Organism: Homo sapiens
Source: Harmonizome dataset CM4AI KOLF21J CRISPRi Gene Perturbation Atlas
Set type: gene perturbation
Association: gene-gene perturbation associations by differential expression of gene A following perturbation of gene B
Measurement: gene expression by RNA-seq

MX dynamin-like GTPase 2. The protein encoded by this gene has a nuclear and a cytoplasmic form and is a member of both the dynamin family and the family of large GTPases. The nuclear form is localized in a granular pattern in the heterochromatin region beneath the nuclear envelope. A nuclear localization signal (NLS) is present at the amino terminal end of the nuclear form but is lacking in the cytoplasmic form due to use of an alternate translation start codon. This protein is upregulated by interferon-alpha but does not contain the antiviral activity of a similar myxovirus resistance protein 1. [provided by RefSeq, Jul 2008] (NCBI Entrez Gene Database, 4600)

Increased expression (234):
WNT5A, STYK1, TMEM233, CDK20, OR13A1, IAPP, PLN, MDGA1, BEST2, GPR78, UCP3, ABCB1, C2orf81, RNASEK, PPP1R42, NCAN, TLDC2, GJD2, ZNF804B, PODNL1, THBS4, EPPIN, BTC, TRIM15, PDYN,
TXNDC8, NR1H2, PLCXD3, FPR3, TBX20, SLC22A11, MYT1L, GJA5, ZNF285, AGTR1, INHBC, GRHL3, IL15RA, FOXA2, POLQ, OXT, B3GNT9, CORO6, LGALS2, SLC22A6, LOC102724877, NR4A2, PANO1, ERAP2, KCNE4,
SERPINF2, C9orf152, TMEM151A, C8orf48, SLC9C2, AKR1C1, LYNX1, C12orf71, ARHGEF11, GFI1, ADGB, BAAT, RSPO1, OAS1, LOC124903317, PCDHGA9, KY, EFNB1, YIPF5, ROPN1L, VN1R2, TRPC7, SPEM1, SPRR2G, SMLR1,
GET3, GPAT3, PLPPR4, FAM240A, RPS21-DT, SAXO4, NOTCH2NLB, C1orf202, ACP7, ACP4, GARIN6, GPRASP3, EOLA1, ACSL6, TBX10, F5, HSPB6, MYH13, CGREF1, ACP5, CYP3A4, TVP23A, POLR2K, CBLN2, CD79B,
GOLGA6L4, ZAN, PLCB2, MOB3A, CDC42BPG, ASIC3, DDTL, ABHD15, VCX3B, CELA2A, CCR9, CCDC121, CFAP43, CFAP45, RPS19, ST8SIA4, C11orf16, LRRK2, ZNF841, PTH2R, UTS2B, CALR3, HNRNPL, MESP1, ZGLP1,
ANKRD55, FCRL4, DMRT2, EMILIN1, CYP26B1, PPP1R14C, KCNF1, TMED5, CPA2, MRAP, MAB21L2, CYS1, CGB7, DENND2A, PCDHGA8, LYL1, IL40, SIGLEC15, VWF, HLA-DMB, FAM151A, SP140L, GBX2, PPT1, SLC17A6,
MB, GOLGA8K, GOLGA8H, CCDC170, CCDC178, REG1A, ABLIM1, ADAP2, IP6K3, OTOP3, CPXM1, NOBOX, CBLL1, LHX2, TRIM7, CLEC1A, RIBC1, LGALS14, C1orf105, FOXS1, TDRD10, NFE2, SMIM1, TMEM86B, CYP2J2,
AMER2, RGR, C9orf57, FZD1, PRSS55, TMEM150B, ONECUT3, ZNF66, RTN4RL1, ACADL, PGM5, ADAM21, AMDHD1, IFNE, DLG4, AGBL1, TPH1, GPR157, DNAJB4, GABRD, CYP2C19, ENDOG, KCNA6, CERS3, HSD17B13,
PRSS3, OR56A4, OR56A3, HHATL, F10, MR1, LCNL1, PCP4, RBFA, LRRC43, RSAD2, CXCR4, SPATA31E1, KCNK7, HSCB, FAM110A, MCM3AP, LPAR3, SGTB, SMIM10L1, TMEM116, SLC25A33, SLC25A21, LMNB2, PWWP2A,
ZFR, MIF4GD, PLEKHB2, C1orf216, CCNL2, CNOT4, XG, LMBRD2, FAM171A2

Decreased expression (107):
- ZNF615 (zinc finger protein 615)
- DPY19L3 (dpy-19 like C-mannosyltransferase 3)
- BAG3 (BAG cochaperone 3)
- TMUB2 (transmembrane and ubiquitin like domain containing 2)
- ZC3HAV1L (ZC3HAV1 like)
- CHD9NB (CHD9 neighbor)
- FLOT1 (flotillin 1)
- AUP1 (AUP1 lipid droplet regulating VLDL assembly factor)
- HSD17B7 (hydroxysteroid 17-beta dehydrogenase 7)
- HSPBP1 (HSPA (Hsp70) binding protein 1)
- TMEM54 (transmembrane protein 54)
- SYT1 (synaptotagmin 1)
- INVS (inversin)
- PNKP (polynucleotide kinase 3'-phosphatase)
- LARP1 (La ribonucleoprotein 1, translational regulator)
- INTS1 (integrator complex subunit 1)
- BLVRB (biliverdin reductase B)
- RPP21 (ribonuclease P subunit p21)
- CHRM5 (cholinergic receptor muscarinic 5)
- SSH2 (slingshot protein phosphatase 2)
- CEP170 (centrosomal protein 170)
- OGFOD1 (2-oxoglutarate and iron dependent oxygenase domain containing 1)
- CRTC2 (CREB regulated transcription coactivator 2)
- UQCRQ (ubiquinol-cytochrome c reductase complex III subunit VII)
- PRC1 (protein regulator of cytokinesis 1)
- ECHDC1 (ethylmalonyl-CoA decarboxylase 1)
- DGLUCY (D-glutamate cyclase)
- GNGT1 (G protein subunit gamma transducin 1)
- STAT4 (signal transducer and activator of transcription 4)
- HTRA2 (HtrA serine peptidase 2)
- EMG1 (EMG1 N1-specific pseudouridine methyltransferase)
- SHROOM3 (shroom family member 3)
- SYT10 (synaptotagmin 10)
- RBM45 (RNA binding motif protein 45)
- TM6SF1 (transmembrane 6 superfamily member 1)
- SNRPF (small nuclear ribonucleoprotein polypeptide F)
- SLC16A14 (solute carrier family 16 member 14)
- ECSCR (endothelial cell surface expressed chemotaxis and apoptosis regulator)
- DCUN1D3 (defective in cullin neddylation 1 domain containing 3)
- FABP5 (fatty acid binding protein 5)
- VAMP3 (vesicle associated membrane protein 3)
- SMIM29 (small integral membrane protein 29)
- SULT2B1 (sulfotransferase family 2B member 1)
- NPAT (nuclear protein, coactivator of histone transcription)
- STK11IP (serine/threonine kinase 11 interacting protein)
- CTNS (cystinosin, lysosomal cystine transporter)
- VPS53 (VPS53 subunit of GARP complex)
- NSUN7 (NOP2/Sun RNA methyltransferase family member 7)
- FCF1 (FCF1 rRNA-processing protein)
- HERC6 (HECT and RLD domain containing E3 ubiquitin protein ligase family member 6)
- BCKDK (branched chain keto acid dehydrogenase kinase)
- NPTXR (neuronal pentraxin receptor)
- SOS1 (SOS Ras/Rac guanine nucleotide exchange factor 1)
- CALCOCO1 (calcium binding and coiled-coil domain 1)
- DAB2 (DAB adaptor protein 2)
- ERP29 (endoplasmic reticulum protein 29)
- LDB2 (LIM domain binding 2)
- THOC7 (THO complex subunit 7)
- TRIM27 (tripartite motif containing 27)
- YWHAG (tyrosine 3-monooxygenase/tryptophan 5-monooxygenase activation protein gamma)
- PSMD11 (proteasome 26S subunit, non-ATPase 11)
- SLIT1 (slit guidance ligand 1)
- MAP10 (microtubule associated protein 10)
- ZNF774 (zinc finger protein 774)
- SIAE (sialic acid acetylesterase)
- MCMDC2 (minichromosome maintenance domain containing 2)
- IFIT5 (interferon induced protein with tetratricopeptide repeats 5)
- PYGM (glycogen phosphorylase, muscle associated)
- CSF1 (colony stimulating factor 1)
- ZBBX (zinc finger B-box domain containing)
- DNAJC28 (DnaJ heat shock protein family (Hsp40) member C28)
- LPAR5 (lysophosphatidic acid receptor 5)
- ENDOD1 (endonuclease domain containing 1)
- CMKLR1 (chemerin chemokine-like receptor 1)
- SMIM45 (small integral membrane protein 45)
- MINDY4B (MINDY family member 4B)
- DLGAP4 (DLG associated protein 4)
- GRAMD2A (GRAM domain containing 2A)
- CCDC175 (coiled-coil domain containing 175)
- EXD1 (exonuclease 3'-5' domain containing 1)
- IQCC (IQ motif containing C)
- ANO1 (anoctamin 1)
- SSC5D (scavenger receptor cysteine rich family member with 5 domains)
- NKX3-1 (NK3 homeobox 1)
- ECT2L (epithelial cell transforming 2 like)
- TBC1D10A (TBC1 domain family member 10A)
- ZNF784 (zinc finger protein 784)
- B3GALNT1 (beta-1,3-N-acetylgalactosaminyltransferase 1 (Globoside blood group))
- ZSCAN22 (zinc finger and SCAN domain containing 22)
- ADGRA2 (adhesion G protein-coupled receptor A2)
- C6orf163 (chromosome 6 open reading frame 163)
- ARRDC4 (arrestin domain containing 4)
- CHST5 (carbohydrate sulfotransferase 5)
- GYS2 (glycogen synthase 2)
- SIRT3 (sirtuin 3)
- CDH12 (cadherin 12)
- FAM209A (family with sequence similarity 209 member A)
- ZNF287 (zinc finger protein 287)
- HSF2 (heat shock transcription factor 2)
- KIRREL2 (kirre like nephrin family adhesion molecule 2)
- ALG1L2 (ALG1 chitobiosyldiphosphodolichol beta-mannosyltransferase like 2)
- NRIP2 (nuclear receptor interacting protein 2)
- SKAP1 (src kinase associated phosphoprotein 1)
- MITF (melanocyte inducing transcription factor)
- HARBI1 (harbinger transposase derived 1)
- FREM2 (FRAS1 related extracellular matrix 2)
- GMPPB (GDP-mannose pyrophosphorylase B)
